Organism: Homo sapiens
Source: Harmonizome dataset Tahoe Therapeutics Tahoe 100M Perturbation Atlas
Set type: drug perturbation
Association: gene-drug perturbation associations by differential expression of gene following drug perturbation
Measurement: gene expression by RNA-seq

Increased expression (100):
- PDE4D (phosphodiesterase 4D)
- HSP90B1 (heat shock protein 90 beta family member 1)
- ATP1B1 (ATPase Na+/K+ transporting subunit beta 1)
- SEMA3C (semaphorin 3C)
- KRT17 (keratin 17)
- PITPNC1 (phosphatidylinositol transfer protein cytoplasmic 1)
- KYNU (kynureninase)
- SBF2 (SET binding factor 2)
- ELL2 (elongation factor for RNA polymerase II 2)
- ITGA2 (integrin subunit alpha 2)
- CATSPERB (catsper channel auxiliary subunit beta)
- PDE10A (phosphodiesterase 10A)
- CA12 (carbonic anhydrase 12)
- PDE3A (phosphodiesterase 3A)
- MYO1E (myosin IE)
- GPBP1 (GC-rich promoter binding protein 1)
- BCAR3 (BCAR3 adaptor protein, NSP family member)
- EGR1 (early growth response 1)
- PATJ (PATJ crumbs cell polarity complex component)
- ATRX (ATRX chromatin remodeler)
- FMNL2 (formin like 2)
- FHIT (fragile histidine triad diadenosine triphosphatase)
- SNX9 (sorting nexin 9)
- PNISR (PNN interacting serine and arginine rich protein)
- RPL12 (ribosomal protein L12)
- ATF6 (activating transcription factor 6)
- DSPP (dentin sialophosphoprotein)
- TJP1 (tight junction protein 1)
- SREK1 (splicing regulatory glutamic acid and lysine rich protein 1)
- SLC6A14 (solute carrier family 6 member 14)
- DDX60 (DExD/H-box helicase 60)
- KIF5B (kinesin family member 5B)
- CLIP1 (CAP-Gly domain containing linker protein 1)
- PHLDB2 (pleckstrin homology like domain family B member 2)
- CD55 (CD55 molecule (Cromer blood group))
- GON4L (gon-4 like)
- PPP2R2C (protein phosphatase 2 regulatory subunit Bgamma)
- GTF2IRD1 (GTF2I repeat domain containing 1)
- ABI1 (abl interactor 1)
- CCDC6 (coiled-coil domain containing 6)
- CAPZB (capping actin protein of muscle Z-line subunit beta)
- PAFAH1B1 (platelet activating factor acetylhydrolase 1b regulatory subunit 1)
- PALM2AKAP2 (PALM2 and AKAP2 fusion)
- RPS27A (ribosomal protein S27a)
- HOOK3 (hook microtubule tethering protein 3)
- LRBA (LPS responsive beige-like anchor protein)
- FEZ2 (fasciculation and elongation protein zeta 2)
- IFI6 (interferon alpha inducible protein 6)
- HSP90AB1 (heat shock protein 90 alpha family class B member 1)
- ZFYVE16 (zinc finger FYVE-type containing 16)
- LDHA (lactate dehydrogenase A)
- RPS27L (ribosomal protein S27 like)
- CXCL8 (C-X-C motif chemokine ligand 8)
- SOS1 (SOS Ras/Rac guanine nucleotide exchange factor 1)
- CPEB4 (cytoplasmic polyadenylation element binding protein 4)
- CSNK2A2 (casein kinase 2 alpha 2)
- MAGI2 (membrane associated guanylate kinase, WW and PDZ domain containing 2)
- TRAPPC9 (trafficking protein particle complex subunit 9)
- XPO1 (exportin 1)
- RSRC2 (arginine and serine rich coiled-coil 2)
- TAX1BP1 (Tax1 binding protein 1)
- HMGA2 (high mobility group AT-hook 2)
- VMP1 (vacuole membrane protein 1)
- PARD3 (par-3 family cell polarity regulator)
- BLTP1 (bridge-like lipid transfer protein family member 1)
- BRIP1 (BRCA1 interacting DNA helicase 1)
- UBXN4 (UBX domain protein 4)
- RPS6 (ribosomal protein S6)
- STC1 (stanniocalcin 1)
- RPL4 (ribosomal protein L4)
- USP8 (ubiquitin specific peptidase 8)
- CEACAM6 (CEA cell adhesion molecule 6)
- SLC5A3 (solute carrier family 5 member 3)
- MTAP (methylthioadenosine phosphorylase)
- PRP4K (pre-mRNA processing factor kinase PRP4K)
- ZKSCAN1 (zinc finger with KRAB and SCAN domains 1)
- ACTN4 (actinin alpha 4)
- ATOSA (atos homolog A)
- NLGN1 (neuroligin 1)
- MAP3K20 (mitogen-activated protein kinase kinase kinase 20)
- ARPC5 (actin related protein 2/3 complex subunit 5)
- SPG11 (SPG11 vesicle trafficking associated, spatacsin)
- RPL28 (ribosomal protein L28)
- GPHN (gephyrin)
- BNIP3L (BCL2 interacting protein 3 like)
- RSL24D1 (ribosomal L24 domain containing 1)
- PTPRG (protein tyrosine phosphatase receptor type G)
- SET (SET nuclear proto-oncogene)
- RPTOR (regulatory associated protein of MTOR complex 1)
- SUPT6H (SPT6 homolog, histone chaperone and transcription elongation factor)
- AUTS2 (activator of transcription and developmental regulator AUTS2)
- ATP2C2 (ATPase secretory pathway Ca2+ transporting 2)
- TLN1 (talin 1)
- VPS13B (vacuolar protein sorting 13 homolog B)
- VCL (vinculin)
- PCNX4 (pecanex 4)
- DDIT4 (DNA damage inducible transcript 4)
- FBXO32 (F-box protein 32)
- OXSR1 (oxidative stress responsive kinase 1)
- HNRNPA1 (heterogeneous nuclear ribonucleoprotein A1)

Decreased expression (100):
- GAPDH (glyceraldehyde-3-phosphate dehydrogenase)
- NDRG1 (N-myc downstream regulated 1)
- MT2A (metallothionein 2A)
- PRKCA (protein kinase C alpha)
- FNDC3B (fibronectin type III domain containing 3B)
- ESYT2 (extended synaptotagmin 2)
- VIM (vimentin)
- JMJD1C (jumonji domain containing 1C)
- P4HA1 (prolyl 4-hydroxylase subunit alpha 1)
- ZC3HAV1 (zinc finger CCCH-type containing, antiviral 1)
- MARCHF6 (membrane associated ring-CH-type finger 6)
- SEC31A (SEC31 homolog A, COPII component)
- TMSB10 (thymosin beta 10)
- B2M (beta-2-microglobulin)
- PTMA (prothymosin alpha)
- ZNF638 (zinc finger protein 638)
- S100A10 (S100 calcium binding protein A10)
- TAF15 (TATA-box binding protein associated factor 15)
- AK1 (adenylate kinase 1)
- NAMPT (nicotinamide phosphoribosyltransferase)
- KRT19 (keratin 19)
- PLOD2 (procollagen-lysine,2-oxoglutarate 5-dioxygenase 2)
- RTN4 (reticulon 4)
- RBPJ (recombination signal binding protein for immunoglobulin kappa J region)
- GRB10 (growth factor receptor bound protein 10)
- SMYD3 (SET and MYND domain containing 3)
- CALU (calumenin)
- SND1 (staphylococcal nuclease and tudor domain containing 1)
- RPS21 (ribosomal protein S21)
- TENT5A (terminal nucleotidyltransferase 5A)
- GBE1 (1,4-alpha-glucan branching enzyme 1)
- RIGI (RNA sensor RIG-I)
- RPS19 (ribosomal protein S19)
- LIMA1 (LIM domain and actin binding 1)
- TPT1 (tumor protein, translationally-controlled 1)
- HNRNPU (heterogeneous nuclear ribonucleoprotein U)
- STAT1 (signal transducer and activator of transcription 1)
- RPL35A (ribosomal protein L35a)
- RAB7A (RAB7A, member RAS oncogene family)
- TM4SF1 (transmembrane 4 L six family member 1)
- APP (amyloid beta precursor protein)
- PAN3 (poly(A) specific ribonuclease subunit PAN3)
- ZMYND8 (zinc finger MYND-type containing 8)
- STAU1 (staufen double-stranded RNA binding protein 1)
- CNNM2 (cyclin and CBS domain divalent metal cation transport mediator 2)
- ARHGAP12 (Rho GTPase activating protein 12)
- TMEM165 (transmembrane protein 165)
- GPRC5A (G protein-coupled receptor class C group 5 member A)
- UBC (ubiquitin C)
- ADAM17 (ADAM metallopeptidase domain 17)
- SFTPA2 (surfactant protein A2)
- RPL11 (ribosomal protein L11)
- SMURF2 (SMAD specific E3 ubiquitin protein ligase 2)
- ANKRD12 (ankyrin repeat domain 12)
- ZNFX1 (zinc finger NFX1-type containing 1)
- RPS3 (ribosomal protein S3)
- ARHGAP21 (Rho GTPase activating protein 21)
- RAB22A (RAB22A, member RAS oncogene family)
- KANSL1 (KAT8 regulatory NSL complex subunit 1)
- IBTK (inhibitor of Bruton tyrosine kinase)
- KMT2A (lysine methyltransferase 2A)
- BNIP3 (BCL2 interacting protein 3)
- NUMB (NUMB endocytic adaptor protein)
- PPP2R5E (protein phosphatase 2 regulatory subunit B'epsilon)
- RPLP1 (ribosomal protein lateral stalk subunit P1)
- PTEN (phosphatase and tensin homolog)
- CD44 (CD44 molecule (IN blood group))
- PHF3 (PHD finger protein 3)
- NAP1L1 (nucleosome assembly protein 1 like 1)
- ENO1 (enolase 1)
- KMT2C (lysine methyltransferase 2C)
- SEC23A (SEC23 homolog A, COPII component)
- KPNA4 (karyopherin subunit alpha 4)
- TBC1D22A (TBC1 domain family member 22A)
- YTHDC1 (YTH N6-methyladenosine RNA binding protein C1)
- RASA2 (RAS p21 protein activator 2)
- BBX (BBX high mobility group box domain containing)
- ERO1A (endoplasmic reticulum oxidoreductase 1 alpha)
- UBE2H (ubiquitin conjugating enzyme E2 H)
- MAP3K2 (mitogen-activated protein kinase kinase kinase 2)
- RNF149 (ring finger protein 149)
- MPZL1 (myelin protein zero like 1)
- METTL15 (methyltransferase 15, mitochondrial 12S rRNA N4-cytidine)
- TMSB4X (thymosin beta 4 X-linked)
- RPS11 (ribosomal protein S11)
- MNAT1 (MNAT1 component of CDK activating kinase)
- UBE3C (ubiquitin protein ligase E3C)
- ZBTB43 (zinc finger and BTB domain containing 43)
- OGA (O-GlcNAcase)
- PABPC1 (poly(A) binding protein cytoplasmic 1)
- FOXJ3 (forkhead box J3)
- DSCAM (DS cell adhesion molecule)
- SRPK2 (SRSF protein kinase 2)
- UMAD1 (UBAP1-MVB12-associated (UMA) domain containing 1)
- ITCH (itchy E3 ubiquitin protein ligase)
- KIF13A (kinesin family member 13A)
- PKM (pyruvate kinase M1/2)
- PFKFB3 (6-phosphofructo-2-kinase/fructose-2,6-biphosphatase 3)
- UBE2O (ubiquitin conjugating enzyme E2 O)
- RPRD2 (regulation of nuclear pre-mRNA domain containing 2)

Set: SBI-0640756_NCI-H2122
SBI-0640756 perturbation in NCI-H2122 cell line (Tahoe Therapeutics)
